EY 1 005
Homo sapiens, Enrichr library LINCS L1000 Chem Pert Consensus Sigs

Set type: genes differentially expressed after treatment with a drug or compound
Resource: https://maayanlab.cloud/sigcom-lincs/#/Download

Up-regulated or higher (246):
CASP2, TUBB6, ALOX5, FOSB, LRP2, UCP2, API5, DBI, TMSB15A, SUOX, TPD52L1, SLC14A1, POLE3, KLK3, IMPA2, RGCC, HSDL2, TGFA, AOC1, PRPF4, LGALS1, GUSB, EIF2S3, SIK1, EREG,
WASF1, PSMD14, DNM1L, ARHGAP29, SLC16A1, CMAS, MALL, B4GALT5, IFRD2, ZNF423, IRX5, GABRE, IARS2, TFPI2, TSPYL5, ALDH5A1, POLR2L, TIMP4, MAP7, CTSZ, EIF5B, MRPS16, TAL1, TACSTD2, SIRT3,
NEBL, HSPB8, WTAP, COL3A1, SUCLG2, GNG11, HNRNPH3, CXCL9, BANK1, KRT5, LSM5, AKR1B1, TNFAIP2, SLC3A1, ZFPM2, KRT8, DBN1, EFHD1, WDFY3, TBL1XR1, G0S2, SLC38A1, FABP4, CRIP1, KLK10,
BPGM, DSE, SRSF6, NPAS2, SRC, LRRFIP2, SCUBE2, CHST15, TFAM, BDNF, CD81, CAPG, DLG5, CLIC3, DLGAP4, EZR, CD200, HSD11B1, ZFP36L1, RHCG, MCAM, GPR17, ADA2, RIDA, ZBTB18,
MYOF, CALR, FBN2, NNMT, NMU, HLA-DQA1, HNRNPD, CPB1, YBX3, COQ2, ERBB4, NKX3-1, TIMP1, GPX1, SERPINE2, PSMD5, CD83, PTPRM, BASP1, ME1, KLK2, RPIA, ABCC4, PRKAR2B, KRT14,
TBC1D4, RCN1, PPARG, TBC1D9, CPS1, SMARCD3, GATA3, SLC7A5, PCCA, TUBG1, GJA1, SERPINB5, HMGCS2, PLXNB1, DNAJC9, TERF2, SGK1, EPS8L2, ANKRD6, MSN, CD36, PABPC4, NUDT9, GLRX5, SCGB1D2,
NAT1, PEG3, CYP26B1, ODC1, ALDH8A1, PDZK1, KRT23, AXL, MAMLD1, CELSR1, FOXC1, DHRS3, GRB14, ANXA3, AQP1, LHFPL6, TBXA2R, PRKCI, NID2, FOLR1, GOLT1B, SERPINB2, ASTN2, SERPINB9, HNRNPAB,
CAV2, VCAM1, FXYD2, HAVCR1, MGAT4B, IGFBP4, PPP1R13B, IFITM3, DHCR24, PPP1R3C, FAM234B, CA2, IL15, PPP1R14B, DVL3, KRT6A, XK, WWC1, TARDBP, TCL1A, ERG, EPB41L1, COL4A3, MTCL1, MET,
CYBB, LMNB1, FLRT3, GSTP1, SLC17A3, KRT13, PPP3CA, SCNN1A, KLK11, CGA, TPD52, LDHB, ZDHHC6, KAZN, GOT1, GABBR1, TUBB4B, EIF5A, HACD3, KRAS, NDN, ADCY1, GOLM1, AMOTL2, SCD,
BET1, CSGALNACT1, AREG, PLAAT3, PSD3, LIMCH1, VAMP1, STRAP, CITED2, KRT15, IGFBP2, NRXN3, TMOD3, ZC3H13, LPL, HHEX, PTGES, ITGA6, ADIRF, MCF2L, MAOB

Down-regulated or lower (248):
MAGEA6 NDRG1 FGG MAGEA3 GAP43 S100A8 PRDX4 IFIT1 EML1 ENPP1 TXNIP SPINK2 GPR37 TREM1 PENK DENND1B FGA CARHSP1 IFI16 SEC24D SYT11 GATA6 OAS2 ZNF264 TMEM140
CD99 FXYD3 NEFM JMJD1C MX1 MXI1 SFRP4 CCL20 CES1 MX2 BCHE FCGR2A NARF TGFBR2 PLCB1 CADM1 APOH CXADR LRRN3 ALOX5AP ANK2 SLC11A1 AGR2 PDGFRA SERPINA1
ENTPD1 PLOD2 RSAD2 CTSK MAP2K5 S100A9 GAPDH BEX3 FEZ1 THBS1 JMJD6 INPP5F EGR2 CXCL8 SEC24A F2RL1 TENT5A PTPRZ1 THBS2 CASP1 BCAS3 FAR2 SMC1A CAPN3 FOXG1
GPM6B CXCL12 COG7 CHGB RAB9A C1R CLEC7A MT1X RBPJ ARPC5 CCR2 FBLN1 SPRY1 ROBO1 STC1 TXLNA POSTN FCGR3B LYPD1 LAPTM4B PUDP INSM1 IFI44 SLPI USP7
UTRN PHACTR1 NFASC CD14 BCL2A1 PLS3 ISG20 BST2 SPINK1 USP18 KTN1 DLK1 NELL2 ASXL2 ERAP2 TMEM45A MERTK ACP5 CAMP ISG15 MCOLN1 PAPSS2 PDPN PIR PDZD2
VEGFA ORM1 CASP10 KDM3A LOX ARHGAP15 STAP2 PRPS2 PCSK1 COLEC12 SERPINA5 IFI27 HBP1 SYT1 SEMA4D ACTA2 TMX4 DDIT3 ASPN ZNF44 AMDHD2 PTGER4 NAMPT ENO1 ADH1B
FKBP14 RPRD2 ENO2 RCAN2 ANXA4 TGFBR3 LGALS9 ZNF652 LGALS3BP SH3GLB1 NCF2 EPCAM TRIB2 IL6R MAGED1 APOB LITAF RAMP1 PLIN3 ALB IFI44L PSIP1 CD55 HSPA6 MCL1
L1TD1 NEK7 NOTCH2NLA FAM8A1 TMC5 ZNF586 LXN DAPK1 PQBP1 AHR PIPOX MUC5B FAP EXOSC4 MGP HK2 PTPRN2 DLC1 FKBP11 CLEC2B TDO2 CALB1 SNAP25 HPCA ZFP36L2
RGS4 GK CXCL2 KYNU TUBB2B SORL1 SUSD6 DIAPH2 SLC6A14 LAMA2 SERINC5 AQP9 ELOB ACTG2 PNMA8A DPYD RNF144A CYBC1 ADGRG2 COQ8A TCIM C4BPA PCSK1N ETV5 SEMA4C
MFAP4 CXCL3 DCN SERTAD2 SLA HOPX SELENOP SCG2 CHGA ZNF217 PLXNC1 CDC25B SV2C IFIT3 IFIT2 ACOT9 TASP1 XAF1 FABP1 GPX7 PIP5K1B FGB BEX1
